# TRPM4

Organism: Homo sapiens
Source: CM4AI KOLF21J CRISPRi Gene Perturbation Atlas, Harmonizome

Up-regulated genes (211):
ABCA4 ABCB11 ABCG5 ABHD17B ACTA2 ADCY4 AKAIN1 ALOX5AP ANKRD33 APOL3 ARHGAP20 ARHGAP40 ARNT ATP6V0A1 AWAT1 AZGP1 BEST3 BHLHE22 BLNK BPIFB1 C22orf39 CAMP CAPRIN1 CD248 CD28
CD300LF CDH10 CES5A CFAP206 CFC1 CGB7 CHRFAM7A CLRN1 COPS8 COX7A1 CPZ CRIP1 CST1 CYP8B1 DCAF4L1 DEDD2 DGAT2L6 DHX8 DPRX DUSP29 E2F6 EGR3 ELAVL4 ELFN2 EPPIN
EPX ERICH6B ERVV-2 FAM3D FBXL8 FETUB FGL2 FIBIN FKBP1C FNDC7 FOXP3 GATA6 GH1 GIPR GLA GPR83 GRM6 GUCA1B GZMM H2AZ2 H2BC3 H4C12 HAGHL HCRT HES4
HHIPL2 HLA-DQA1 HSD11B1 IL4I1 ILK IZUMO1 KBTBD6 KCNE1 KCNJ1 KHDC1L KIAA0232 KYNU LDHC LGALS9 LRRD1 LYSET MAB21L2 MAEL MAMLD1 MAP3K11 ME2 MGAT4D MIA MIP MISP
MOG MPIG6B MRPL53 MTTP MUC22 MUC6 MYL7 N4BP2L1 NASP NDFIP1 NEGR1 NEUROD1 NEUROG1 NEUROG3 NFIA NIBAN3 NKX6-2 NLRC3 NLRP3 NMUR1 NPIPB5 NTRK1 NUP205 OARD1 OOSP1
OR2A7 OR52H1 OTX1 OVGP1 PADI1 PAM16 PAX7 PCDHA2 PCDHGA12 PCDHGB3 PECAM1 PFN1 PGLYRP1 PIP4P1 PITPNB PNLDC1 PODN PPP2R1A PREX2 PTGER3 RABL2A RAET1E RBM24 RCC2 REEP1
RGS8 RNF17 RPA4 RPL18A RPL22L1 RPL38 RPS16 RPS19 RPS23 S100P SAMD5 SART1 SEC14L2 SEC14L3 SEMA7A SERBP1 SGO2 SH2D6 SLC22A13 SLC22A9 SLC2A5 SLC39A12 SLC47A2 SLC4A8 SLC6A3
SLC9C2 SMTNL1 SNRPB SOFU1 SPATA22 SPG11 SPOPL STX11 STXBP5 SVBP TACR2 TACSTD2 TAF8 TBC1D10C TBX10 TDO2 TEX35 THEMIS TM4SF19 TMEM140 TOB1 TRARG1 TRIM55 TRPC7 UBE2U
USP19 VCX3A WDR12 WFDC1 WSCD2 WT1 ZDHHC11B ZNF160 ZNF275 ZNF605 ZP3
